Set: Lncrnas Involved Vascular Smooth GSE69637 1
Species: Homo sapiens
Database: Enrichr library RNAseq Automatic GEO Signatures Human
Study: GSE69637
Set type: genes differentially expressed between conditions of a GEO RNA-seq study

Up-regulated or higher (250):
PSME2, PPFIBP1, STC1, MLLT11, NRP2, G6PC3, EHF, CCL7, SH2B3, ARHGAP22, TRAF3, HMGA1, TMEM132B, NRP1, MILR1, PTTG1, PFKFB4, COL13A1, FICD, ST3GAL1, C1QTNF1, GBE1, TNIP1, PDLIM4, PSMD1,
SAT1, FOSL1, TUBA1C, CSF3, PAICS, AGPAT3, TMEM132A, DDX60, DCBLD2, ARSJ, IGSF8, TIMP1, ETS1, PLAUR, FKBP2, SEC61G, MT1E, CLIP2, CKAP2L, ENTPD7, MRPL17, ROBO1, CD44, ABLIM3, SERPINE1,
PGAM1, TPM3, MTFP1, MARCHF3, CENPI, GSAP, TRIO, TSLP, TNFAIP3, SEC13, VEGFC, EPHA4, NFKB2, TNFRSF1B, ISG15, SMIM29, CCND1, PDIA6, GALNT2, GAPDH, PNP, SLC16A3, PDIA3, CCL2, TOPORSLP,
ADAMTS1, ADAM12, PSMC5, NT5E, UBE2T, MX1, LIF, PPIF, EGFR, PDE8A, IL24, SORD, RCAN1, BNIP3, SH3BP1, CCDC18, BDKRB2, GLIS3, MLKL, EDEM1, PHLDA1, BDKRB1, MYO5A, DUSP6, OXSR1,
GGH, NOMO2, COTL1, CSF2, PSMD2, CXCL5, SPOCD1, DLAT, RSPO3, SMIM3, POMGNT1, HMGA2, NFKBIZ, SPRED3, ANO10, HECW2, RIPK2, ITGA5, LGALS1, P4HA2, FYN, CD68, SLC22A4, NES, PSMA7,
CXCL2, NEFM, IER3, ASL, ANP32E, GPRIN1, AMPD3, HARS1, SLC39A14, IL6, CDCP1, MOV10, RELB, GYS1, ALDOA, MAFF, TNFAIP6, NAMPT, SERPINB2, LIMK1, TMED9, BCL2A1, MT2A, MYDGF, GSTO1,
PDCD1LG2, CCBE1, PKM, SMS, IFI44L, ADGRL4, TRAF3IP2, NUCB2, NOMO1, CRELD2, BTG3, EIF5B, HAS2, RAB13, LRIG1, IL7R, OASL, ENO1, SLC43A3, ABL1, FXYD5, WWC1, NCLN, LRRN3, LRP8,
PDCD5, PSMD14, RGS3, RP11-301G23.1, RTCA, TMEM158, CSNK1D, ERCC2, CXCL1, DRAP1, PGK1, NUMB, PHC2, CXCL3, ABI3BP, CXCL8, DNAJB11, RP3-393P12.1, DNAH5, CKAP4, NFKBIA, SOD2, LPXN, UAP1, NETO2,
BOLA3, CXCL6, EIF4A1, IRAK3, GXYLT1, PTCH2, MYEOV, ARPC1B, DPY19L1, NACC1, SENP3-EIF4A1, MFSD2A, THEMIS2, WDFY1, HSP90B1, RPSAP52, SLC11A2, MEIS1, EML2, HBEGF, CCDC88A, CHST7, CA12, TPI1, FAM111A,
ATP2C1, PFN1, ZC3H12A, ATG7, TUBA1B, SMTN, SLC52A2, P4HB, NME1, NCEH1, BMAL2, PDIA4, RAC2, SSC5D, HSPA5, SH3BGRL3, BIRC3, CCL26, ANPEP, LPAR4, MLEC, PPP4R4, PSMB7, SEC11C, ABHD2

Down-regulated or lower (250):
CLEC2D OGN DDR1 FAABTP IL1RAPL1 TXNDC16 PLGLB1 GEM PIM1 RNF217 RASSF2 FAT4 C1QTNF5 CEP126 VSIR FAT3 SMARCD3 INMT IGBP1 OBSL1 AC125232.1 OTUD1 EIF3F CALHM2 PTCHD4
SESTD1 MCU MEST KLHDC3 AC110615.1 SNHG32 DACT3 OSR2 CTSF DESI2 ID4 DEPTOR SGMS2 POLR2M RAPGEF4 SEMA3B AQP3 TCF7L2 MYLIP RCAN2 POLH SLC40A1 PTPRU FNIP2 PRELP
TCP11L2 ABCA8 FOXO1 SLIT3 PODN FAM13C RAD1 ASPN RNF103 C1QTNF7 MGP CCDC51 CFAP418 RHOBTB1 GLS MFAP4 CREBRF ZNF483 SERPINA3 NOG PRKCI RIMS4 CCDC148 TRNP1 GAB1
SYBU CSRP2 FBLN1 OPN3 KLHL24 CEP78 HIPK3 ZSCAN31 ZNF704 VAMP4 TJP1 PLXDC2 CYBRD1 SSBP2 SIPA1L2 DAAM1 SLC46A3 MN1 KLHDC2 NCOA3 ANKRD6 FHL1 SLC7A11 DDB2 FGF9
MGARP ITGA11 GSN PLS3 KCNK15 RAB30 KLHDC8B PATJ RDH10 SCAF11 DIXDC1 ZBTB37 MBP YPEL3 CRY1 RIC1 PDE5A FZD4 CTDSPL ZNF652 CYP2U1 DOCK11 CAVIN2 SULF2 TCF4
FBLN2 LDAF1 NUDT4 PTK2B SLC25A27 CMAHP SMG1P3 SCO1 RTKN2 HES1 ALPK2 GADD45B TPD52L1 ARB2A DIRAS2 IL16 DNM3 NEBL VGLL3 RHOBTB3 CDIN1 AJUBA CEMIP ABHD4 CCDC80
KCNS2 THOC6 IL17RD PDE1A FBLN5 BBS1 PDLIM2 HDAC5 KLF11 SEPTIN7 HSPB2-C11orf52 RESF1 UBE2E2 TP53INP1 SEMA5A OMG ZNF641 CYS1 MFGE8 GHR COBLL1 EFEMP1 NCOA7 ANO6 MMP28
BCL2L11 MIR1915HG ROR1 SAV1 TUFT1 THSD7B TEAD1 CILK1 FAXDC2 TDRD6 CERS6 DAB2IP VGLL4 COL8A2 DBNDD2 JAG1 ISCU ECM2 CEP68 OSBPL1A JMY CD36 SCAI LRRC37A3 PPM1D
CALCOCO1 GDPD5 RCOR3 SESN1 SHPRH FBXO17 EHBP1 TLCD2 SNX30 ZDHHC17 CPLANE1 DAPK1 ARHGAP20 ITLN2 CNKSR2 AMIGO1 CDKN1B SETBP1 NYNRIN RIN2 PLCD3 CNST ZBTB44 ZBTB10 TMEM117
ULK2 ZFAND5 DOP1A NFYB ZMAT3 COL14A1 GTF2IP4 DAAM2 DDAH2 DYNC2H1 PARD3B KANK2 CYTH3 WDR19 PCMTD2 LIMS2 CNN2 RHOJ ANKRD36BP1 SKP2 IGSF10 RAD21 CD244 ANGPTL2 THBS3
